# trichostatin A-1637

Organism: Homo sapiens
Source: Harmonizome dataset CMAP Signatures of Differentially Expressed Genes for Small Molecules
Set type: small molecule perturbation
Association: gene-small molecule associations by differential expression of gene following small molecule perturbation
Measurement: gene expression by microarray

Increased expression (100):
ACSBG1, ACSF2, ADM, AGFG2, AHNAK2, ALDOC, ARMCX2, ASAP3, BACE1, BLVRA, CAVIN1, CLGN, CLMN, CORO1A, CSRP2, CXADR, CYLD, DEGS1, DHRS2, DLX2, DNAJC12, DNAJC6, DPYSL4, EFNA3, EFNB3,
ELOVL4, FKBP1B, FSCN1, FYN, GEM, GLCE, GLRX, GMPR, GRK5, GTF2B, H1-0, HEY1, HSD17B11, ITPR1, KIAA0513, KIF13B, KIF21B, KIF5C, LIMA1, LYST, MAPRE2, MLF1, MMD, MUC3B, MXI1,
NAV2, NDRG1, NEDD9, NEK1, NME5, NXN, OASL, OLFML2A, OPTN, PADI3, PAIP2B, PBXIP1, PIK3CD, PPARD, PPM1E, PRPH, PTCH1, RAB40B, REEP1, RGL1, RNASE4, RTN2, RUNDC3B, SAT1, SELENOP,
SERPINB9, SERPINI1, SFXN3, SH3BGR, SH3GL3, SIRT4, SLC9A1, SREBF1, SSBP2, ST3GAL5, STON1, STXBP1, TBXA2R, TRIM2, TUBA4A, TUFT1, TXNIP, ULBP2, WDR19, WIPI1, ZCCHC24, ZDHHC11, ZNF204P, ZNF365, ZNF45

Decreased expression (100):
NUAK1, MSL1, FOXC1, YJU2, IRX5, IRS1, KEAP1, ZNF692, UBTF, GABPB1, PRNP, DCTN4, ZIC1, MEPCE, UTP20, DKK1, KMT5B, INHBB, SETD6, NMI, FJX1, MACROH2A2, ADRA2C, SRSF4, ZNHIT2,
KMT5A, MYC, DNAJC22, UBXN8, P2RY6, NCSTN, TMEM268, CXCL12, SLC6A14, PP14571, ADGRA3, LPAR2, POGK, CIAO3, STC2, DNAJC7, SEMA4C, TLCD3A, NRIP1, TRIM8, LY6G5C, SREK1, ACKR3, ADNP, VRK2,
RBL1, STAG1, ZHX2, SMG9, MPDU1, TBL1XR1, ZBED5, XBP1, CCND1, CYP26A1, AP5S1, NSMAF, LRFN4, ZNF552, ZBED1, KAT6B, SCRN1, CTCF, GTF2I, EGR3, PHLDA3, HP1BP3, YAP1, HIRIP3, SPIN1,
BRINP3, URGCP, SLC29A2, COIL, COA7, LAMA3, RASGRP1, TRPS1, LRP8, PPRC1, CBFA2T3, FAM30A, FOXA1, TOE1, LUC7L2, ASPSCR1, LMNB1, ARAF, RBM23, CISH, CALHM2, BATF, INPP5E, KCTD15, TRIB3
